# ZNF582

Organism: Homo sapiens
Source: CM4AI KOLF21J CRISPRi Gene Perturbation Atlas, Harmonizome

Up-regulated genes (231):
ITPKA, ERICH3, GC, NR0B1, KLK11, RNF39, RBM24, ASCL4, PIAS2, LVRN, OSBPL5, HIC1, LPAR5, TMEM184A, GRB10, GLT1D1, A2M, PNLIPRP3, ACSM1, MDFI, OR10G3, VPS26C, CTSS, LPA, GNA15,
OR5B2, TMEM275, PCMTD2, P2RY2, TMEM233, LOC128125816, ZNF502, SLC38A3, ADIRF, PLVAP, TNFSF15, UTS2R, HOATZ, VAX2, TNFRSF9, IRAG2, HNF1A, MCM10, TREML1, LOC112694756, WNT9B, CXorf58, GNG8, SEMA4G, TMEM217,
SMIM31, HMGCLL1, SSX1, FABP1, FGFBP1, NDST4, LNP1, MYL10, GOLGA6C, LY96, CAPSL, C2orf78, SERPINB3, PASD1, TDRD9, CASQ1, AKR1B15, ZNF648, COX7A1, LCNL1, HAO2, DENR, HSF4, TBX10, ANGPTL3,
CD8B2, GOLGA8T, FOXD1, CLNK, NCKAP1L, CRTAM, OR10AG1, ARSF, SLC7A4, CEACAM20, FBXO39, GOLGA6D, CYP2C19, GPR37L1, RITA1, ERVW-1, PTGR1, TELO2, ASCL1, LIPC, NEU4, CIMIP2A, SLC39A12, PER3, TMEM74B,
CDHR4, PLEK, HLX, WDR24, FGG, SPATA4, SPRY3, GAL3ST4, MEX3A, C9orf57, PSMC2, MYCBP, RASD2, KCNJ15, CLEC2A, GCC1, CHORDC1, EED, STARD10, SEMA4B, CCDC197, GJB3, GPRC5D, WFDC8, PEX11A,
PVRIG, C14orf119, CD300LG, NAA11, ROCK2, OR13A1, CD44, H2BK1, CYREN, ARMCX5, CPLX4, ZPLD1, STOML3, OSTF1, TMEM191B, AMER3, CD8A, MATN1, TPSD1, SHCBP1L, BDKRB1, ASPHD2, GNB2, DRC7, CCR7,
FUT6, SLC17A8, KCTD3, TCERG1L, SLC38A8, DTNBP1, TCEA3, XAB2, STRAP, DMRT2, ACTL10, NUTM2B, TDRD10, GPRC6A, VCAM1, SPMIP1, ADD2, ACR, TBC1D26, ADAM2, SALL4, CACNG3, RNF113B, SLITRK2, TLR6,
ZNF436, CDK20, PLGLB1, C6orf141, NDRG1, FNDC8, PRSS22, TMEM89, PLIN1, FCMR, ATP1A3, COG5, PRDM2, TEX101, CERK, IRF5, MAGEA2B, FRMD7, ITGAM, GJA3, GK3, ITPRIPL2, STING1, IRF8, CCL26,
GCM1, BMP8A, TPSB2, MYO7B, KCNA5, ISLR2, TAS2R40, SKP2, NUGGC, PRG4, ENTPD3, LYZL6, PCDHGA7, MUC20, RLBP1, TDO2, TPPP2, TMEM119, ALDOB, HTR3C, ADGRE5, GARIN6, ADAMTSL5, FAIM2, ITGB2,
PITX2, IL2RB, CRH, TMEM235, ARHGAP6, PELP1
